Gene list: Down-regulated Genes In Pons Of ATXN3-dupKI HOM Mice GSE117605
Species: Mus musculus
Database: Enrichr library HDSigDB Mouse 2021
Study: GSE117605
Set type: gene signatures collected for Huntington's disease research
Resource: https://www.hdinhd.org/

Genes (264):
St6galnac3, Pex10, Sack1d, Fads1, Il33, Cd300e, Atp8b1, Hdc, Homer3, Drc5, Mat1a, Lif, Slc24a4, Lgi4, Abcc12, Nkx1-2, Tnn, Atp2a3, Nrep, Heyl, Hpse, Galnt2, Cbln3, Aldoc, Agt,
Plp1, Tprkb, Dmp1, Slc7a11, Lcat, Phkg1, Fat2, Irf8, Cdk5r2, Sfxn5, Slc1a2, Htra1, Ppp1r1b, Bfsp2, Ngfr, Pgm1, Rasal1, Eif4ebp2, Acp7, Tekt4, Serpina9, Epn3, Itih3, Itpripl2, Dio2,
Rabgef1, Entpd2, Pls1, Nt5c1a, Fam186a, Galnt15, Inpp5j, Slc4a4, Igfbp5, Rcn2, Mtr, Wnt9a, Nipal1, Bdkrb2, Nuak1, Lrig1, Gck, Rnf112, Mmel1, Crtam, Nnat, Glul, Mapkapk3, Igsf1, Krt9,
Procr, Dao, C1ql2, Grb7, Gsta13, Rab37, Ttll8, Ndrg2, Art3, Cyp11a1, Endou, Slc27a1, Tbc1d16, Kctd11, Tpcn2, Unc5b, Tmem102, Phyhd1, Glra1, Cyb5d1, C3, Prr18, Exd1, Depdc1b, Drc12,
Prkag3, Cbs, Atp1a2, Slc5a11, Arhgef33, Gpr25, Arsg, Klk6, Tmem63a, Itpkb, Ly6g6e, Grin2c, Stard3, Ctsk, Vwa1, Sdc4, Barhl2, Glod4, Tifab, Ccdc51, Hkdc1, Serpind1, Grid2ip, Stil, Gfap,
Kcnk5, Btbd17, Timeless, Niban2, Sema7a, Pthlh, Saxo4, Erbb3, Ykt6, Tmem164, Foxj1, Cebpa, Etnppl, Myom1, C4b, Clp1, Abhd3, Dbh, Cripto, Acap1, Prnp, Tmem82, Tspan2, Slc25a18, Lefty2,
Epha2, Dnah10, Dusp19, Kif13b, Pet117, Ssc4d, Renbp, Esrp1, F3, Calm1, Cbln1, Efhd1, Paqr8, Ip6k3, Ucp3, Slc6a9, Bmx, Plxnb1, Mobp, Psmc5, Adgrd1, Bcl2l15, Tll2, Dmkn, Csrp1,
Apoe, Il17re, Bud13, Pcp2, Tmc7, Sypl2, Pih1d2, Dynll2, Ahcyl1, Paqr6, C1qtnf3, Capn15, Slc7a10, Smox, Eln, Frat1, Galnt3, Cnpy1, Kcnk13, Galntl6, Gpam, Pdlim2, Ttyh1, Gpc2, Slc6a12,
Atp1a1, Nhlrc4, Slc6a11, Gja1, Kcnj14, Lrrc75b, Ccdc121rt2, Plekho2, Cables1, Gprin2, Ttc21a, Cd28, Nek2, Kctd3, Gabra6, Ptgr2, Mmp9, Lrrc74b, Fanca, Clec12a, Lrrc15, Qdpr, Btbd16, Gdf10, Tas1r1,
Nek10, Lpo, Lfng, Clmn, Cplane2, Fosl1, Hsd11b1, Myoc, Aspa, Rbp3, Ripk4, Scn4b, Fam107a, Pnpla7, Slc38a5, Gabrd, Aga, Prkcd, Socs3, Piga, Trappc3, Tnfaip6, Asrgl1, S1pr1, Syt12,
Pim1, Iffo2, Ttll13, Arhgap30, Ptn, Shcbp1l, Kcnj5, Ppp1r17, Cracr2b, Cdc42ep4, H4c2, Slc6a2, Pex5l, Sec22c
